CPC014 HT29 6H-s1053-10.0
Homo sapiens, Enrichr library LINCS L1000 Chem Pert

Set type: genes differentially expressed after treatment with a drug or compound
Resource: https://clue.io/

Up-regulated or higher (89):
- KAT8 (lysine acetyltransferase 8)
- FRZB (frizzled related protein)
- COL2A1 (collagen type II alpha 1 chain)
- ASAP3 (ArfGAP with SH3 domain, ankyrin repeat and PH domain 3)
- KYAT3 (kynurenine aminotransferase 3)
- CCDC59 (coiled-coil domain containing 59)
- ATP13A1 (ATPase 13A1)
- IPO7 (importin 7)
- ATXN2L (ataxin 2 like)
- ITGB3 (integrin subunit beta 3)
- TRIM13 (tripartite motif containing 13)
- ADH5 (alcohol dehydrogenase 5 (class III), chi polypeptide)
- AKAP1 (A-kinase anchoring protein 1)
- ATP6V0E1 (ATPase H+ transporting V0 subunit e1)
- ATF4 (activating transcription factor 4)
- ADAM23 (ADAM metallopeptidase domain 23)
- CCDC33 (coiled-coil domain containing 33)
- KIT (KIT proto-oncogene, receptor tyrosine kinase)
- CYP1A2 (cytochrome P450 family 1 subfamily A member 2)
- ST3GAL6 (ST3 beta-galactoside alpha-2,3-sialyltransferase 6)
- GRM5 (glutamate metabotropic receptor 5)
- HSPG2 (heparan sulfate proteoglycan 2)
- IKBKE (inhibitor of nuclear factor kappa B kinase subunit epsilon)
- DENR (density regulated re-initiation and release factor)
- TCF3 (transcription factor 3)
- RETREG2 (reticulophagy regulator family member 2)
- CARMIL1 (capping protein regulator and myosin 1 linker 1)
- EDA2R (ectodysplasin A2 receptor)
- C11orf71 (chromosome 11 open reading frame 71)
- COL4A3 (collagen type IV alpha 3 chain)
- DTX2 (deltex E3 ubiquitin ligase 2)
- DEFB1 (defensin beta 1)
- MTHFD2 (methylenetetrahydrofolate dehydrogenase (NADP+ dependent) 2, methenyltetrahydrofolate cyclohydrolase)
- DCP1A (decapping mRNA 1A)
- CLEC4A (C-type lectin domain family 4 member A)
- IDUA (alpha-L-iduronidase)
- APBB2 (amyloid beta precursor protein binding family B member 2)
- CEP85 (centrosomal protein 85)
- COPZ1 (coat protein complex I subunit zeta 1)
- KCNQ1DN (KCNQ1 downstream neighbor)
- NRTN (neurturin)
- P2RY2 (purinergic receptor P2Y2)
- BCKDHB (branched chain keto acid dehydrogenase E1 subunit beta)
- APOE (apolipoprotein E)
- ISOC1 (isochorismatase domain containing 1)
- IL27RA (interleukin 27 receptor subunit alpha)
- ADSL (adenylosuccinate lyase)
- TAS2R4 (taste 2 receptor member 4)
- IKBKB (inhibitor of nuclear factor kappa B kinase subunit beta)
- AVP (arginine vasopressin)
- IFT74 (intraflagellar transport 74)
- ICAM3 (intercellular adhesion molecule 3)
- CMAS (cytidine monophosphate N-acetylneuraminic acid synthetase)
- CGREF1 (cell growth regulator with EF-hand domain 1)
- ELOB (elongin B)
- CBLL1 (Cbl proto-oncogene like 1)
- PNLIPRP2 (pancreatic lipase related protein 2 (gene/pseudogene))
- AKIRIN2-AS1
- IGFALS (insulin like growth factor binding protein acid labile subunit)
- AKAP10 (A-kinase anchoring protein 10)
- MRPL24 (mitochondrial ribosomal protein L24)
- IL12A (interleukin 12A)
- KHDRBS1 (KH RNA binding domain containing, signal transduction associated 1)
- LRPAP1 (LDL receptor related protein associated protein 1)
- SKP1 (S-phase kinase associated protein 1)
- NR2F6 (nuclear receptor subfamily 2 group F member 6)
- MLF1 (myeloid leukemia factor 1)
- NPBWR2 (neuropeptides B and W receptor 2)
- LYST (lysosomal trafficking regulator)
- AKR1A1 (aldo-keto reductase family 1 member A1)
- MAP2K2 (mitogen-activated protein kinase kinase 2)
- H2BC21 (H2B clustered histone 21)
- SYTL2 (synaptotagmin like 2)
- ARHGAP19 (Rho GTPase activating protein 19)
- BBIP1 (BBSome interacting protein 1)
- HNRNPH2 (heterogeneous nuclear ribonucleoprotein H2)
- CD164 (CD164 molecule)
- CAPN9 (calpain 9)
- ALPK1 (alpha kinase 1)
- ARID4B (AT-rich interaction domain 4B)
- PHC1 (polyhomeotic homolog 1)
- CCDC40 (coiled-coil domain 40 molecular ruler complex subunit)
- P2RX5 (purinergic receptor P2X 5)
- DNAH3 (dynein axonemal heavy chain 3)
- NR3C1 (nuclear receptor subfamily 3 group C member 1)
- CACFD1 (calcium channel flower domain containing 1)
- PMPCA (peptidase, mitochondrial processing subunit alpha)
- NPAS1 (neuronal PAS domain protein 1)
- CD6 (CD6 molecule)

Down-regulated or lower (22):
KLHL21, IFNA2, AKR1B1, GOLGB1, RHOV, DAXX, EED, TUBB6, SH3BP5, SESN1, G3BP1, CYLD, CD84, CYP4A11, ECD, OXSR1, FKBP15, NFE2L2, XPO7, ASGR1, ITFG2, LMX1B
